FGFR3 knockdown 96h HA1E
Homo sapiens, Enrichr library L1000 Kinase and GPCR Perturbations

Set type: genes differentially expressed after knockdown, knockout, mutation or overexpression of the named gene
Resource: https://clue.io/

Up-regulated or higher (300):
TNFRSF10D, RGS6, ELP3, ZNF81, SEMA4G, BLZF1, KLF17P1, MAPK8IP2, GLP1R, NUDT9, RNF5, TMEM94, KIF26B, ITGA2, AQR, SCRN3, DENND5B, NMT1, PPP2R5D, INSRR, BORCS8, TNFRSF10B, TF, ZNF471, BTNL2,
ZNF343, OR10H2, MED20, ATXN3L, TNR, HRH4, GLP2R, BRINP2, KANK3, SEC22A, NELFB, TIGAR, SIRT4, CROCC, ACOT11, ZSCAN32, GUCY2D, LRFN3, MAST2, PDE7B, TNKS, TACR2, IL10, METTL2B, RARS2,
MKS1, FSTL4, USP49, SPATA6L, MCPH1, RNF8, HS3ST3B1, HES2, CCDC82, AGFG2, SUPT7L, GCM1, ZXDB, A4GNT, MAP1A, OR1F2P, SMG9, SZT2, ULK4, INTS7, DTNA, PHF14, EXOC7, IKZF1, IFNA2,
LIN37, NME6, HIF1AN, HERC2P3, C2orf72, TMEM63A, MCF2, ZKSCAN8, ZNF227, LINC00474, RFPL1, PPFIBP1, MLL4, BBS9, ZNF132, GPATCH1, DMC1, MTNR1A, MYO3A, SYCE1L, LOC100130741, DNAJC16, ZNF696, STK38, DLX4,
ZNF780B, TRPC5, PFKL, RBBP5, OPA3, ZNF460, TAOK2, PIK3R4, ZNF549, DCAF4, IKBKB, LOC257152, FAM224A, ANKRD36BP2, ACVR1B, PDZD7, CXCL2, PAPOLG, C10orf95, CD80, DOP1A, TLE6, NDUFAF7, GPR157, GNL3LP1,
IFNA21, ZNF45, NUP50, PRPF31, KCTD17, ZNF224, ASMTL-AS1, ACOX1, PSG2, TUBG2, AP4E1, TAGLN, KCNJ4, MYCT1, TEDAR, OR2W1, SNX1, INPP1, MKRN3, CPT2, SESN1, ZNF234, ZNF480, NBR2, EBI3,
CHRNE, ATP1B4, PSG11, SGSH, SHMT1, BPY2, RANBP3, PTPRJ, ZNF155, SLC68A1, ZCCHC4, ZNF749, TRIM26, RGS7, SLC22A13, ADCK2, R3HCC1L, ZNF223, ZNF550, SLC9A8, GPC1, PRO2012, KRT19P2, OSBPL7, PARP3,
HGC6.3, FRS3, DRD3, NPFF, FAS, KLHL29, DKFZP434C153, LINC00588, DNM2, ZNF79, ZBTB33, MAU2, ZFTRAF1, PLA2R1, S100G, CHM, SLC7A4, NHERF4, MAPK11, OCRL, LRRC3, HLA-DOA, HTR7, FOXD2, ERC1,
SMIM14, MR1, EDA, SEMA4F, SREK1IP1, TBC1D22A, OR3A1, MAP3K13, AMACR, PCDH11X, MAPK14, TBC1D13, MED9, SLC6A2, KCNQ3, ZNF576, IBA57, CHRNA10, GATA2, CCDC85C, IL36A, SIGLEC8, CD226, BPESC1, MAP3K6,
GRM8, PIK3C3, UNC93A, GRAP, POLH, THAP9, EPM2A, VENTXP1, EEA1, PPARA, RAVER2, OR2J2, SPACA1, MEAK7, CACNA1C, TCL6, ZNF235, PSG3, TOP3B, TRGV5, TLR6, FLRT1, WDTC1, FCGR1A, MUSK,
TBC1D22B, RAB40A, AKIRIN2-AS1, SETDB1, DDB1, CHRNB4, ACTMAP, KCND3, ZHX3, AAMDC, DCAF7, ERC2-IT1, ADRA1A, OR3A2, SLIT1, KLHL35, OR7A10, HSD3B1, OR7C1, C2orf42, RPA4, FAM162A, HERC4, MEGF8, OR1E1,
HIC2, IGSF9B, COL4A4, BMP8B, DLGAP2, RAB3GAP1, GRTP1, CC2D1A, STAM2, RND3, FBXL18, TNPO2, XYLB, PCNX2, DOCK5, CDH8, FBXO22, TUBGCP5, EPHA5, ZMYM6, BRD7P3, SEC14L3, NPEPPS, PACC1, ZNF225

Down-regulated or lower (300):
ACAP2 ADAMTS13 ADM2 AGTR2 AKAP6 ALX4 AMELY AMHR2 ANAPC1 ANKS1B AOC4P ARHGAP5 ARHGEF17 ARNT2 ARR3 ART1 ATAD3A ATAD5 ATF6B ATMIN ATN1 ATP6V0A2 AUNIP AURKA AZGP1P1
B4GALNT1 BAG5 BIRC5 BMP8A C14ORF56 C1orf159 C5AR2 CACNA1B CACNA1S CACYBP CAMK4 CAND1 CBLB CCDC87 CCT2 CCT6B CCT8L2 CD8B CDC20 CDH18 CDK11A CDK13 CDK4 CEP192 CES1
CFAP74 CHAT CHRNA2 CHRNA6 CLASP2 CLCN2 CNGB3 CNOT2 CNOT9 COMMD10 COQ3 COTL1 CPSF6 CSDE1 CST8 CUL2 CYTH3 DBF4 DCAF1 DDX28 DGKQ DKFZP434A062 DNAAF8 DOC2A DR1
DSCC1 DTX2P1-UPK3BP1-PMS2P11 DUS2 DUS4L DUSP21 DYNC2I1 DYRK1A DYRK2 EBF2 ELK4 ENOPH1 ERBB3 ERCC4 ERCC6L EYA3 FAM153A FAM204A FAM66D FAM76A FANCA FBP2 FER1L4 FGF18 FGF23 FGF6
FLJ11710 FRMD8 FUBP1 GAD2 GALR3 GEMIN2 GJC2 GMEB2 GMPS GRM1 GSN-AS1 GSTT4 GUCA1B GUCY1B2 H2AP H2BC17 H2BC3 H3C1 H4C5 HDGF HJURP HOXC11 HOXC5 HSPA8 HTR1D
IGHG1 INO80D KCNC3 KCND1 KIAA0509 KIAA0894 KIF15 KIF20B KLHL1 KRT32 KSR1 KTN1 LCMT1 LGI2 LHX1 LINC01565 LOC646934 LOXL3 LYZL6 MARS1 ME2 METTL1 MGAT5 MIS18A MLLT10
MON2 MRPL20 MRPL9 MTA2 MTMR10 MTMR8 MTNR1B MUC8 MYCNOS MYNN NCAPH2 NCS1 NF1 NRF1 NSD1 NUP107 NUP54 OAZ3 ODAD2 OR12D3 OR1F1 OR7E156P P2RY4 PAK2 PBRM1
PCIF1 PDE11A PDHA2 PHF3 PHLDB1 PHTF2 PIAS2 PKD2L1 PKMYT1 PMFBP1 POM121L2 PPP2R5E PPP3CB PPP3R1 PPP6R3 PRORP PRPF38B PRRG3 PSIP1 PSMD6 PTCH2 PTPN2 PXDN QSER1 RALGAPA1
RBM25 RCN2 REM1 RFX3 RHOT1 RNF138 RPL10 RPL12 RPL17 RPL18 RPL19 RPL27 RPL30 RPL32 RPL41 RPL5 RPL7 RPL7A RPL9 RPLP0 RPS10 RPS12 RPS15A RPS18 RPS23
RPS27 RPS29 RPS3A RPS4X RPS6 RPSA RRP1B RUNX2 SBNO1 SCAND2P SCLY SEC14L4 SEL1L SENP5 SETD2 SFRP5 SGF29 SIGLEC7 SLC16A8 SLC66A3 SMAD4 SNRPA1 SNTB2 SON SRP72
SRPK2 SRSF10 SSTR4 SSX3 SSX5 STXBP3 SUMO3 SUMO4 SUZ12 TAAR5 TASOR2 TCF3 TEKT2 TEX11 TIAL1 TMPRSS5 TPI1 TPSG1 TRD TRDMT1 TRIM33 TRMT61A TRPM3 TSNAXIP1 TSSK2
TUB TUBA8 TYW1 UBE3A UBP1 ULBP1 UPF2 USP16 USP7 UTP6 WIF1 WNT16 WNT6 XPOT YTHDC1 YWHAH-AS1 ZIC4 ZMYND11 ZNF142 ZNF197 ZNF236 ZNF280B ZNF335 ZNF639 ZSCAN2
